# DACT3

Organism: Homo sapiens
Source: Harmonizome dataset CM4AI KOLF21J CRISPRi Gene Perturbation Atlas
Set type: gene perturbation
Association: gene-gene perturbation associations by differential expression of gene A following perturbation of gene B
Measurement: gene expression by RNA-seq

dishevelled-binding antagonist of beta-catenin 3.  (NCBI Entrez Gene Database, 147906)

Increased expression (231):
DDX43, GPR52, SLC46A3, SLC46A2, CELF3, PLIN4, SLC16A11, NXPH4, TRIM15, OR2A42, GFRA4, SCG2, SLC6A1, TXLNB, HHEX, ERAS, CES1, SCARA5, MS4A6E, NDRG1, XPNPEP2, HLX, FAM90A26, MYO7B, PON1,
SERPINE1, MS4A18, SHE, ATOH1, ACOT12, BMP3, ASGR2, GRP, NMUR2, SGCA, PCDHGA12, NCKAP1L, SPINT3, TAS2R1, OR2B6, HORMAD1, NCF1, PCDHGB3, CCNB3, IFI44L, OR10A2, SGPP2, ASB12, TUBB1, HOXB3,
LOC124900192, ASDURF, CFAP65, ELFN2, OTOF, SAPCD1, CCER2, SCEL, ACTA2, RD3, TAF9B, CBLIF, TAFA3, MPIG6B, OR1R1, CIROZ, LY6S, SMIM45, GREP1, RHEX, AKAIN1, LY6L, EZHIP, GLYATL1B, PDF,
SLC2A5, KCNT1, C1QL2, KLRF2, MIP, PDE1B, OR2AT4, IDO2, TMIE, OR2A7, ELAVL4, FAM186A, CLDN23, OPLAH, LMNTD1, LAMA4, GATA6, DYNAP, MMD2, ABCB11, ASIC4, GDF6, STARD6, C9, DDX47,
ACADL, MMP3, AURKC, MCIDAS, PCDHGB5, ACOX2, FNDC9, CLIC5, OXGR1, EFCAB9, EHF, CLEC7A, GBA3, CEBPA, PXT1, MAEL, C5AR2, ALOX15B, IER5L, PRSS53, SCGB2A2, BOLL, OR3A1, KLHL1, S100Z,
GCOM1, HLA-DQA1, MAP4, LYPD5, NKX6-2, IGIP, KLHL10, PLA2G2C, OTP, MZB1, CHRNA6, THBD, COMP, GLOD5, NOX3, KCNF1, CLEC4G, ALDH3B1, CFB, LMOD2, COX7B2, IL40, UPK1A, RNF224, CYP3A43,
TGM2, TGM6, KCNK15, PPP1R3A, PGPEP1L, OPN1SW, PASD1, GPRC5D, TMEM213, GALNT5, GPR68, ASCL5, MAGEC3, ICAM5, GPD1, R3HDML, RGPD5, CLCNKA, ARGFX, TRPM8, NAT16, KCNJ15, A1CF, GAD1, KHDRBS2,
EVI2B, SPATA20, RBM20, SEMA3G, WNK3, MYL9, SORL1, ATF7IP, ANGPTL2, SARDH, PPRC1, KIAA0513, H4C4, EFHC2, CD38, AGBL4, MICAL2, CBFA2T3, NPIPB15, PTPRO, FUZ, PYROXD1, WDR26, TTLL7, RNF149,
VIPR2, TIMM23, CTSL, PABPC1L, LYPD3, MT1G, UBR7, UBE2J2, NME7, PON2, ZNF492, TPK1, GNL1, SPTAN1, EFNA3, VWA8, XYLT1, MRPS18B, VPS11, DECR2, HTR2B, GPD1L, ZNF287, HYCC1, GAK,
NCS1, OIP5, PNMA8A, BEND3, GIT2, DLGAP1

Decreased expression (126):
SLC66A1, ANKRD34A, NDUFA6, NRROS, RAPSN, CTXND1, GADL1, RPL3L, TMC3, ITIH6, PITX3, NRG4, IL17C, IL17D, AZU1, FCGBP, HORMAD2, PCDHB9, H4C1, SEMA4A, GIPR, PP2D1, TMEM179, SEMA3B, C1orf167,
ULBP3, FAM178B, CLIP4, GDA, CAPN14, LHCGR, SIX1, SP100, KCNK2, CDH17, MYH7B, ACAA2, ANKS4B, CDK20, EIF4E1B, CCDC184, RAD9B, APBB1IP, SIDT1, PLCL1, AKR7A3, DNAH17, RTL8B, H2AC25, ZFTRAF1,
DLD, ZKSCAN1, TRNAU1AP, BMP8A, ZNF774, ZNF784, ALOX5, FANCI, ZER1, SHOC2, LPL, CLDN18, JOSD2, OBSCN, CFAP91, SLC35D1, MCMBP, RAB43, RECQL, RWDD3, FADS3, CLNS1A, H2BC5, FAM162B, MPHOSPH9,
TULP1, PDRG1, HHLA1, FHIP2B, COX5A, UBXN1, ITPA, GDF11, ZNF92, PRKAG1, IFT122, HDAC8, MPP3, TRAF7, TBCCD1, HS3ST1, POU2F2, SLC9A7, BACE2, EIF4ENIF1, SUSD4, NBPF1, AP4M1, PMF1, SLC16A14,
PIWIL4, ELN, JMJD7, ZC3H11A, DKKL1, H2BC15, F2R, NDUFB5, GPHRA, AP2A2, KCND1, RHOV, EMC8, FNTB, WBP4, H2AC7, THAP8, CCDC43, USO1, PARP14, KLHL2, MBD1, OXR1, PLOD2, TTYH3,
GSTCD
